Gene set: CPC014 MCF7 6H-ei-195-10.0
Species: Homo sapiens
Database: Enrichr library LINCS L1000 Chem Pert
Set type: genes differentially expressed after treatment with a drug or compound
Resource: https://clue.io/

Up-regulated or higher (32):
SIGLEC8 ZC3H7B INO80B STUM CBFA2T2 PKP3 NPAS1 ATP5F1D KLHL26 DPT CHI3L1 NOX4 CACTIN INPP5K CCKAR ARID4B ENSA RABL6 ZNF365 AP2S1 CRBN NOX5 ADH5 CTRL SPICE1
CCNC SMG7-AS1 KARS1 C2orf72 AASS DYNC1LI2 PATJ

Down-regulated or lower (40):
ACOT7, ALDH9A1, ALDOA, AQP5, ARNT2, ARPC5, ATXN7L1, CAPZB, CDC45, CEP43, CEP57, CHIC2, CIB2, CLEC1B, COG7, CTBP2, DENND1A, EDAR, EIF3H, ETAA1, FAM163A, FAT2, FBXO11, FERMT2, FN1,
FOXO4, GAR1, GATA3, GRM4, H3C11, IPO13, LMO4, PSMB10, RPS5, RPS6KA1, SGCB, SNU13, SPDL1, TBC1D31, TFDP1
